Gene list: Screens Epstein-Barr Synthetic Lethal GSE93681 1
Species: Homo sapiens
Database: Enrichr library RNAseq Automatic GEO Signatures Human
Study: GSE93681
Set type: genes differentially expressed between conditions of a GEO RNA-seq study

Up-regulated or higher (250):
JHY, PLXNC1, FUCA1, WASHC2A, SH3BGRL, EPS8L2, WASHC2C, NSF, SEMA4F, TBC1D2, SORT1, ARFGEF1, TTC14, IRF9, KAT2B, RB1CC1, IKBKGP1, FGD3, XPC, ZNF518A, MTUS1, KIZ, ZFYVE1, FOXO1, CAV2,
CNR1, ATP8A1, CTNNBIP1, ARL6IP1, PRAG1, CAB39L, WWC3, ZNF658B, SYNE1, THAP12, RAB40C, TFCP2, MS4A7, APLP1, SELENOT, MIER1, CCR7, GPS2, LPXN, TXK, RIPOR2, DNAI3, PIK3R1, BICDL1, INPP1,
STAM2, RP11-73M18.2, WBP1L, TMEM127, CEP170B, FAM111A, MDM2, ACADM, B2M, CTD-2006C1.13, PKD2, FPGT, HGSNAT, CCP110, DOK4, RESF1, INKA2, IFIH1, CCDC32, CDK19, NQO1, SPATA18, ZNF559, BRMS1L, RGPD6,
DEGS1, RNF213, VPS26A, GLS, SESN2, IL15, ZFAND4, FAM13B, ZNF41, HMOX1, AGGF1, RCBTB2, IFIT2, FAM89B, TUBA1A, SELENOS, SFXN5, RUNX3, MT2A, TEF, AKIRIN2, P2RY8, NCOA1, MFGE8, ATP1A3,
NXPE3, LRRC37A, GPR55, ZER1, REEP3, COL19A1, ZNF786, STK17A, SLC7A6, CBARP, NHSL3, NMT2, LSP1, TMEM87B, IFIT3, KIFBP, IL17RA, KRCC1, COLQ, UBE2QL1, TARS3, RB1, TRAK2, CCDC92, MAP4K4,
VPS37B, LYSMD4, COL4A4, ERAP2, PCYOX1, N4BP2, RAB4A, NTRK2, KLHDC9, ETNK1, N4BP1, NRIP1, WDR81, APOBEC3C, GCC2, ITM2A, C21orf91, ZNF287, UBE4B, PLXNB2, ZBTB4, PHLDA3, RNF170, SPAST, ZNF638,
ZC3H7A, TMEM9B, PTTG1IP, TPRG1L, NT5E, RIMS3, IQCE, IFT88, TMEM131, KIAA1671, EHD1, ITPKB, BAIAP2L1, NPL, RNF38, RDH10, MREG, LNPEP, KIFC2, MALT1, PLSCR1, PPP4R1, PTEN, ENOX2, CROT,
ACTA2, DOCK10, AIFM2, USP17L9P, GBP4, KLHL27, MARCHF2, ZNF641, KCTD21, KCTD1, SHOC2, PLA2G15, CCDC18, LPIN2, PLXNB1, TFCP2L1, RP11-467J12.4, MAN2A1, SGPP1, TAP1, HINT3, RALGPS1, TMEM165, NAGK, HSDL2,
CAV1, PLEKHO2, WFS1, ITPR2, EEIG1, TNRC6C, NDFIP1, TRIM22, MS4A1, SLC25A20, SERPINI1, STAT1, STX3, C6orf62, IL2RA, PARP4, ZNF501, ZNF613, CUEDC1, ORAI2, FBXO44, CKAP2, NPIPA3, PPM1D, MAP9,
ZNF350, FRMD3, PINK1, SLC1A4, RP11-468E2.4, PHF23, PCYT1A, SNX18, ARID4A, FMR1, PPP1R21, PAFAH2, SETDB2, NMRK1, EXOC6B, F2R, SMARCA2, VANGL1, HIC1, ITFG1, C6orf47, MACO1, TP53I3, SLC12A8, IKZF3

Down-regulated or lower (250):
AARS1, ACSS1, ACTMAP, ADAM8, ALG3, ANO9, AP3M2, ARG2, ARID1B, ASNS, ASS1, AVPR1A, AXDND1, B3GNT2, B4GALT2, BMS1P4, BORCS7-ASMT, C12orf42, C1orf115, C1QBP, C1R, CA14, CAMK2G, CCDC17, CCDC85C,
CCDC86, CCNB1IP1, CCR4, CCR8, CD37, CD55, CDK5R1, CH507-9B2.4, CHAC1, CHMP4BP1, CHRDL1, CHST4, CITED2, CLDN14, CLN6, CMKLR1, COL18A1, COLGALT1, CPED1, CPNE5, CPNE7, CRYM, CSF1R, CSF2RB, CSKMT,
CTAGE4, CTB-133G6.1, CTH, D2HGDH, DDN, DDX21, DECR2, DESI1, DHODH, DNAH9, DNAJC18, EEF2KMT, EEIG2, EFEMP1, EIF4EBP1, EMP3, ENG, ENTREP3, EPB41L4B, FABP5P7, FASN, FGD2, FKBP11, FKBP4, FLT1,
FLT3LG, FSTL5, GALNT14, GARS1, GDPD5, GFOD1, GGA1, GLUL, GPR3, GPR84, H1-10, H1-4, H2AC16, H2BC13, H2BC19P, H2BC7, H2BC8, H3C13, H3C8, HDGFL1, HPDL, HTR6, HYPK, IFFO2, IFRD2,
IL18BP, IL23A, IL3RA, IL9RP3, IMPDH2, INHBE, ITGB1BP2, ITGB3, KAT2A, LA16C-306E5.2, LILRB4, LONP1, LOXL3, LRP3, LTB4R, LTK, LYAR, LYPD6B, MARS1, MEF2B, MEIOSIN, MEST, METTL26, MICA, MILR1,
MRPL3, MRPS2, MSH5-SAPCD1, MTATP6P1, MTCO1P12, MYBBP1A, MYC, MYO1E, MYO7B, NANP, NAP1L4P1, NEB, NHEJ1, NHSL1, NIBAN3, NLRP11, NME4, NOB1, NOCT, NOLC1, NOS3, NR1D1, NRM, NRROS, NSMF,
OAF, OR2W6P, PA2G4, PA2G4P4, PAICS, PAM16, PCDH18, PCP4L1, PDE1C, PEMT, PGK1, PIGL, PNN, PNPT1, POLR3D, PPP5C, PRL, PRMT1, PSAT1, PSMG4, PTPN3, PUM3, QSOX2, RABGGTB, RAD23A,
RAMACL, RCC1, RGS6, RNASEK, RNF126, RNF26, RNF43, RNF44, RNPS1, RP11-176H8.1, RP11-290H9.2, RP11-864I4.1, RP11-872D17.8, RP11-887P2.3, RPGR, RUFY4, RUMY1, RUVBL1, RUVBL2, SCD, SELL, SERPINB10, SERPINB2, SHMT2, SIGMAR1,
SLC17A9, SLC25A19, SLC25A37, SLC27A5, SLC43A3, SLC6A9, SLC7A5, SLFN13, SMN1, SNAPC4, SNHG32, SNU13, SOX18, SPECC1L-ADORA2A, SPNS2, SPON2, SPRY4, SREBF1, SRM, STAP2, STEAP1, STING1, TCL1A, TERT, TGFB1,
TIMM23B, TMEM106A, TMEM255A, TMPRSS13, TP63, TRIP13, TRMT11, TRPM8, TSEN15, TTLL12, TUBB2B, UBE2E2, UBXN8, UCK2, VARS1, VCF2, VEGFA, WDR90, YARS1, YRDC, ZBTB32, ZC4H2, ZNF276, ZNF511, ZNF598
